Organism: Homo sapiens
Source: Enrichr library LINCS L1000 Chem Pert
Set type: genes differentially expressed after treatment with a drug or compound
Resource: https://clue.io/

Up-regulated or higher (71):
- CLU (clusterin)
- DDX18 (DEAD-box helicase 18)
- FERMT2 (FERM domain containing kindlin 2)
- PPP2R5D (protein phosphatase 2 regulatory subunit B'delta)
- DCAF11 (DDB1 and CUL4 associated factor 11)
- IPO9 (importin 9)
- TAX1BP3 (Tax1 binding protein 3)
- HUS1 (HUS1 checkpoint clamp component)
- BHLHE40 (basic helix-loop-helix family member e40)
- COTL1 (coactosin like F-actin binding protein 1)
- CRBN (cereblon)
- KCNK5 (potassium two pore domain channel subfamily K member 5)
- ANKRD12 (ankyrin repeat domain 12)
- SYNGR3 (synaptogyrin 3)
- IVD (isovaleryl-CoA dehydrogenase)
- ACSF2 (acyl-CoA synthetase family member 2)
- FOXC2 (forkhead box C2)
- DICER1 (dicer 1, ribonuclease III)
- RENBP (renin binding protein)
- UBQLN2 (ubiquilin 2)
- ACTL7A (actin like 7A)
- JPT2 (Jupiter microtubule associated homolog 2)
- ATP2B3 (ATPase plasma membrane Ca2+ transporting 3)
- USP14 (ubiquitin specific peptidase 14)
- CYLD (CYLD lysine 63 deubiquitinase)
- ITGAE (integrin subunit alpha E)
- APOE (apolipoprotein E)
- RNF34 (ring finger protein 34)
- CLN3 (CLN3 lysosomal/endosomal transmembrane protein, battenin)
- MIA2 (MIA SH3 domain ER export factor 2)
- INVS (inversin)
- EDEM3 (ER degradation enhancing alpha-mannosidase like protein 3)
- DYNC1LI2 (dynein cytoplasmic 1 light intermediate chain 2)
- DDX31 (DEAD-box helicase 31)
- ERGIC3 (ERGIC and golgi 3)
- AKR1C2 (aldo-keto reductase family 1 member C2)
- CD81 (CD81 molecule)
- BNC2 (basonuclin zinc finger protein 2)
- CFLAR (CASP8 and FADD like apoptosis regulator)
- PTK2B (protein tyrosine kinase 2 beta)
- ABI2 (abl interactor 2)
- PMM2 (phosphomannomutase 2)
- DERA (deoxyribose-phosphate aldolase)
- ETV2 (ETS variant transcription factor 2)
- DUSP22 (dual specificity phosphatase 22)
- CDH6 (cadherin 6)
- EP300 (EP300 lysine acetyltransferase)
- CBLL1 (Cbl proto-oncogene like 1)
- CEP76 (centrosomal protein 76)
- PROS1 (protein S)
- DNMT3L (DNA methyltransferase 3 like)
- CARD10 (caspase recruitment domain family member 10)
- AMACR (alpha-methylacyl-CoA racemase)
- FAM53C (family with sequence similarity 53 member C)
- ERLIN1 (ER lipid raft associated 1)
- ANK1 (ankyrin 1)
- DTL (denticleless E3 ubiquitin protein ligase adapter)
- BAG4 (BAG cochaperone 4)
- RAD50 (RAD50 double strand break repair protein)
- AASS (aminoadipate-semialdehyde synthase)
- RECK (reversion inducing cysteine rich protein with kazal motifs)
- ZNF148 (zinc finger protein 148)
- CCL19 (C-C motif chemokine ligand 19)
- H2BC8 (H2B clustered histone 8)
- ADH5 (alcohol dehydrogenase 5 (class III), chi polypeptide)
- COG2 (component of oligomeric golgi complex 2)
- SMC1A (structural maintenance of chromosomes 1A)
- HHLA1 (HHLA1 neighbor of OC90)
- CDHR1 (cadherin related family member 1)
- AGPAT4 (1-acylglycerol-3-phosphate O-acyltransferase 4)
- CREB1 (cAMP responsive element binding protein 1)

Down-regulated or lower (70):
ABCE1 ABHD6 ADAM5 ADCY1 ADI1 AMH ANKHD1 ANKLE2 ANXA11 ANXA3 APBB2 ARHGDIB ARL1 ARL6IP4 ASB1 ATP6V1D BAD BCAP29 BCL7A BEX4 CCDC91 CD47 CD84 CDC14A CDKL5
CEBPA CES3 CLCNKB CNOT3 CNOT4 CNOT8 COG7 CXCL2 DAXX DCAKD DEGS1 EED EIF4G1 ELAVL1 ENOPH1 ETAA1 FBN1 FGA FGFR3 FXYD3 GATA3 GFI1B GGTLC2 GNB3 GNG11
GPX7 H2AC8 H2BC5 HAMP HNRNPC IFNA14 IL1R1 IL27RA KIFBP LAGE3 NET1 OXCT1 PAFAH1B3 PAGR1 STAT5B TCF12 TFDP1 TIMM17B TRMO ZC2HC1C

Gene list: CPC009 MCF7 24H-BRD-K40373196-10.0
